CPC012 PC3 6H-h5902-10.0
Homo sapiens, Enrichr library LINCS L1000 Chem Pert

Set type: genes differentially expressed after treatment with a drug or compound
Resource: https://clue.io/

Up-regulated or higher (31):
- CD86 (CD86 molecule)
- CD4 (CD4 molecule)
- LCOR (ligand dependent nuclear receptor corepressor)
- ATG9A (autophagy related 9A)
- GDPD5 (glycerophosphodiester phosphodiesterase domain containing 5)
- ADRA1A (adrenoceptor alpha 1A)
- CLN5 (CLN5 lysosomal BMP synthase)
- PAPPA2 (pappalysin 2)
- F11R (F11 receptor)
- FZD1 (frizzled class receptor 1)
- CIAO3 (cytosolic iron-sulfur assembly component 3)
- BNC2 (basonuclin zinc finger protein 2)
- BBX (BBX high mobility group box domain containing)
- CCPG1 (cell cycle progression 1)
- CALM1 (calmodulin 1)
- BLK (BLK proto-oncogene, Src family tyrosine kinase)
- BABAM2 (BRISC and BRCA1 A complex member 2)
- AHNAK (AHNAK nucleoprotein)
- WASHC3 (WASH complex subunit 3)
- ASGR2 (asialoglycoprotein receptor 2)
- HADH (hydroxyacyl-CoA dehydrogenase)
- ATXN7L1 (ataxin 7 like 1)
- ALDOA (aldolase, fructose-bisphosphate A)
- MMP2 (matrix metallopeptidase 2)
- DCUN1D4 (defective in cullin neddylation 1 domain containing 4)
- AK2 (adenylate kinase 2)
- CREB3L1 (cAMP responsive element binding protein 3 like 1)
- CNPPD1 (cyclin Pas1/PHO80 domain containing 1)
- SOX11 (SRY-box transcription factor 11)
- HOXA11 (homeobox A11)
- TMED10 (transmembrane p24 trafficking protein 10)

Down-regulated or lower (17):
ACOX1, ADK, CTTN, DCAF8, HTR5A, HYAL4, L1CAM, LMX1B, LPCAT4, NOP14-AS1, NPAS2, OGDH, PRB1, SMC3, TAF6, TAX1BP1, TEAD3
